# CPC006 HA1E 6H-tl hras26 brd-k01877528-10.0

Organism: Homo sapiens
Source: Enrichr library LINCS L1000 Chem Pert
Set type: genes differentially expressed after treatment with a drug or compound
Resource: https://clue.io/

Up-regulated or higher (174):
DDX52, ATP5F1D, EP300, CFH, ZC3H7B, PDGFRA, CD44, ASRGL1, POU5F1P4, EPS8, REG1CP, CLDN7, APOO, PNLIPRP2, CCR9, LOXL1, KRT12, TRIM13, DHRS12, RARB, APEH, CAPN10, HCG4B, ATP11A, ATP6V0E1,
PTK2B, DCAF11, NREP, ARHGEF3, FOSL2, ITGB3, CRKL, ARHGAP33, FLJ42627, CIZ1, ARL6IP1, NEU2, BBX, DERA, BTBD2, PKP3, GFAP, POLD4, CDC25B, CACNA1H, KLHL21, CLTA, EDA, ADH5, FAIM,
PTN, LAP3, UTP14A, CCL25, CLEC11A, ARHGAP22, EPS8L2, AMZ2, CHD1L, DSG2, ARHGAP19, BIRC2, ANKRA2, EN1, CR2, CARMIL1, CACNA1G, UGT8, GTF2H3, ATP1A1, HOMER2, DTL, PPCDC, DUSP5, BCLAF1,
DDX18, PHGDH, GJB5, NRL, CYLD, ARHGEF6, FBXL12, CRY2, BTF3P11, MAP4K5, C1QA, UBQLN2, BIRC5, CDV3, GAPDH, UBE2C, NR2F6, AASS, CEP76, JPT2, EHD1, CCDC25, GPR22, BSPRY, DVL1,
EPHA3, ITPR1, HSD17B11, STIMATE, VWA7, GPC1, ARMC1, GYS1, ERAL1, IFT122, ARHGAP35, GUCY1B1, TANK, TMEM258, HLF, MCM3, PMPCA, LDB1, PLCE1, AK2, MAPKBP1, FAM135A, NOTCH1, HNF4G, MPC2,
APOE, DGCR11, ADCY2, NPBWR2, TLCD3A, PHKB, ZNF586, CACNG5, PAX4, DICER1, HSPH1, IGHM, ARID1A, COL1A1, PLS1, AP2S1, CPD, CENPC, COPZ2, CDC42EP1, GRN, FOXC2, ABCA4, HADHA, RHOV,
SIRT3, ST3GAL6, CTF1, PMP22, GOLGB1, HEMK1, NKAPD1, C5, ADCYAP1, EPOR, APBA1, EMC7, ESR1, BRAP, IDUA, PPP1R9A, GPR107, FBL, RHO, CACNG4, CRELD2, NOS3, HSP90B1, CCDC144A

Down-regulated or lower (114):
ABCE1, ACAA1, ACAT1, ACTL8, ADD3, AICDA, ALX4, APMAP, ARHGAP25, ARHGAP32, ART3, ASAH1, ASB1, ASS1, ASXL2, ATF6, ATP6V1D, BAHCC1, BBIP1, BBS4, BCAT1, BECN1, BLMH, BLOC1S1, BNIP3L,
C2, CAPZA2, CBR3, CCL18, CCN2, CCT7, CD164, CD1E, CD84, CD8B, CDC14B, CEP135, CISD1, CLEC7A, CMA1, CNOT4, COASY, COPE, CSGALNACT2, CSNK1G1, CXCL12, CYP11A1, CYP2A7, DDX3X, DEGS1,
DNASE1L1, DOCK6, DPP6, DTX2, DUSP7, EED, EGFR, EIF2B1, EIF5A, ENPP1, EPB41L2, EVA1B, FGF2, GMFB, GNPAT, GUSBP11, H2AC8, HAND2, HESX1, HLA-DRA, HROB, HS3ST1, HTT, ID4, IDH3G,
ILRUN, ITIH4, JADE2, KRT8P12, LHCGR, LYRM1, MAP4K4, MAPKAPK2, MFNG, MPP3, NOS2, NOTCH2, NUS1P3, OAZ2, OXA1L, PHC1, PLAAT1, POP4, PPFIBP2, PPIA, PSME2, RAI14, RASA1, RECK, RNPS1,
RPN1, RTN2, SESN1, SLF2, SMNDC1, STAT5B, TALDO1, TANC2, TBX19, TMEM230, TP53BP1, TSKU, TWF2, TXNL4B
